Organism: Homo sapiens
Source: CM4AI KOLF21J CRISPRi Gene Perturbation Atlas, Harmonizome

Up-regulated genes (187):
B3GNT2, LRRC61, OR51I2, THBS4, MUC2, CTSO, ALX4, GPR35, CATSPER3, SLFN14, DIO3, ELOVL3, CXCR6, TMEM270, ZSCAN4, IFT88, CSTL1, BTN1A1, SIX3, SPDYE1, GJA5, SLC39A5, OR1I1, SIX6, MCHR1,
SERTM2, H2BC3, PLAAT4, RPN1, GASK1B, ANKRD40CL, DMRTC1B, FYB1, ZMYND10, AQP7B, IFNL3, CYP3A43, AKR1C2, TMEM238L, PCDHGB4, DKK1, TUBA3D, PGLYRP2, TMPRSS4, CEACAM16, ANKRD34A, EMP1, ADRB1, EVI2A, PDE1B,
APBB1IP, ADGRA1, ABCD3, TPTE, ATOH8, ROBO4, SLC5A8, DRC11L, XIRP1, SLC6A19, KLK5, APOH, PLCXD3, TRIM55, TRIM37, CYFIP2, CAPN9, SPMIP3, DOK7, HHIPL2, SAMD7, PPIE, P2RX7, OR4D1, ITGA11,
KCTD8, ACKR5, CXCL12, BHLHA9, TRABD2A, LOXL4, TRIM3, SOFU1, H2BK1, TGM3, DLGAP5, ALPG, CHRNB3, ECM1, TLX2, C20orf202, HLA-F, ZNF593OS, CMKLR2, ADAMTS18, BTC, CA5A, THOP1, XAF1, STEAP4,
GAL3ST2, SMIM31, NR4A3, CCDC187, PPEF2, HTD2, PRR3, ZNF843, HMCN2, ZNF705A, MOS, TMIGD3, CCR3, ICAM2, ADTRP, MAEL, MR1, NDUFA12, MYADM, IFNL4, NPIPA8, MS4A15, SRGN, GAB4, C3AR1,
TP53AIP1, ADAD1, WFDC11, ATP2B3, LTB4R2, KNG1, KCNT1, CA9, EDN3, HMGCS2, VSIG8, PRR19, TEX48, RBM44, NECTIN4, RAB8A, TMEM132D, HAUS6, PTGDR, PRDM13, SP8, SEPTIN14, SEMA3G, WFDC6, TNFRSF6B,
UTP18, FGF7, PIGW, TG, SLC6A2, LMOD2, NAP1L5, MEP1A, FOLR3, GPR17, PLSCR1, PAPSS2, PDYN, GAD2, MRPS10, JCHAIN, PAX7, CATSPERZ, CXorf58, SEC22A, KCNJ8, SBSN, ASGR2, ZAP70, BFSP2,
COX8C, NMUR1, NGB, POTEC, TGOLN2, HEPN1, BANF2, FAM9B, IFIT1B, MLN, PTGDR2, TBX22

Silenced gene: RAB2A
